# Nafamostat (mesylate)_A549

Organism: Homo sapiens
Source: Harmonizome dataset Tahoe Therapeutics Tahoe 100M Perturbation Atlas
Set type: drug perturbation
Association: gene-drug perturbation associations by differential expression of gene following drug perturbation
Measurement: gene expression by RNA-seq

Nafamostat (mesylate) perturbation in A549 cell line (Tahoe Therapeutics)

Increased expression (100):
RPL4, HSP90AB1, AKAP12, RPS2, PRRC2C, RPS3, RPL26, SRRM2, EIF1, RPL18, PTMA, AKAP9, PPP1R15A, SET, RBM39, EGR1, RPS12, PFKFB3, HSP90AA1, NPM1, RPS15A, LUC7L3, EIF3A, RBM25, RPS6,
ANGPTL4, RPS18, SPTBN1, HNRNPDL, RPS17, RPL17-C18orf32, OGA, RPL37A, RPL14, BHLHE40, GOLGA4, ANP32B, DHFR, TAF1D, HNRNPA1, EIF4H, ENO1, HGS, PRPF40A, HSP90B1, JUN, RRBP1, ETS1, NFE2L1, CALM2,
RABGEF1, ATF4, WDR43, KTN1, NQO1, NAP1L1, TPM3, RPL5, RSRC2, RPL13A, SKP1, BOD1L1, KDM5C, RPS27, RACK1, PNN, KLF7, YBX3, KDELR1, DGKD, NOP58, DNAJC5, SLK, HMGN2, TMF1,
NACA, TFPI, SRRM1, COL7A1, RPL12, KIF5B, YWHAG, TNS1, MATR3, CAPRIN2, HLA-A, MINK1, RPL23, MMAB, MPHOSPH10, SMYD3, TLN1, HADHA, ANLN, PA2G4, ESF1, TOMM20, SLC6A6, TRIP10, EIF5B

Decreased expression (100):
- GAPDH (glyceraldehyde-3-phosphate dehydrogenase)
- PDE4D (phosphodiesterase 4D)
- NDRG1 (N-myc downstream regulated 1)
- ACTG1 (actin gamma 1)
- ANXA2 (annexin A2)
- FNDC3B (fibronectin type III domain containing 3B)
- PDE10A (phosphodiesterase 10A)
- SOD2 (superoxide dismutase 2)
- UBC (ubiquitin C)
- LDHA (lactate dehydrogenase A)
- KRT81 (keratin 81)
- KYNU (kynureninase)
- STC1 (stanniocalcin 1)
- USP3 (ubiquitin specific peptidase 3)
- VIM (vimentin)
- IGFBP4 (insulin like growth factor binding protein 4)
- SERPINE1 (serpin family E member 1)
- TPT1 (tumor protein, translationally-controlled 1)
- SMAD3 (SMAD family member 3)
- AHNAK (AHNAK nucleoprotein)
- FTL (ferritin light chain)
- MT1X (metallothionein 1X)
- TM4SF1 (transmembrane 4 L six family member 1)
- GPRC5A (G protein-coupled receptor class C group 5 member A)
- PABPC1 (poly(A) binding protein cytoplasmic 1)
- S100A10 (S100 calcium binding protein A10)
- ITGB1 (integrin subunit beta 1)
- ARHGAP26 (Rho GTPase activating protein 26)
- GRB10 (growth factor receptor bound protein 10)
- RPS24 (ribosomal protein S24)
- PARD3 (par-3 family cell polarity regulator)
- PKM (pyruvate kinase M1/2)
- PGK1 (phosphoglycerate kinase 1)
- KCMF1 (potassium channel modulatory factor 1)
- CD44 (CD44 molecule (IN blood group))
- RPLP0 (ribosomal protein lateral stalk subunit P0)
- PDE8A (phosphodiesterase 8A)
- PTPRJ (protein tyrosine phosphatase receptor type J)
- SPAG9 (sperm associated antigen 9)
- EIF4A1 (eukaryotic translation initiation factor 4A1)
- AKR1C2 (aldo-keto reductase family 1 member C2)
- RAB1A (RAB1A, member RAS oncogene family)
- SEMA4B (semaphorin 4B)
- HMGA1 (high mobility group AT-hook 1)
- EXT1 (exostosin glycosyltransferase 1)
- KCTD9 (potassium channel tetramerization domain containing 9)
- ECT2 (epithelial cell transforming 2)
- CSGALNACT1 (chondroitin sulfate N-acetylgalactosaminyltransferase 1)
- ASPH (aspartate beta-hydroxylase)
- EIF4G2 (eukaryotic translation initiation factor 4 gamma 2)
- TXNRD1 (thioredoxin reductase 1)
- CA12 (carbonic anhydrase 12)
- STAT1 (signal transducer and activator of transcription 1)
- RPL8 (ribosomal protein L8)
- PTK2 (protein tyrosine kinase 2)
- RICTOR (RPTOR independent companion of MTOR complex 2)
- MKLN1 (muskelin 1)
- PTGS2 (prostaglandin-endoperoxide synthase 2)
- RASA2 (RAS p21 protein activator 2)
- AUTS2 (activator of transcription and developmental regulator AUTS2)
- VDAC1 (voltage dependent anion channel 1)
- CMIP (c-Maf inducing protein)
- PAPPA (pappalysin 1)
- TMSB10 (thymosin beta 10)
- PLOD2 (procollagen-lysine,2-oxoglutarate 5-dioxygenase 2)
- POTEF (POTE ankyrin domain family member F)
- BTG1 (BTG anti-proliferation factor 1)
- RPS23 (ribosomal protein S23)
- RNF213 (ring finger protein 213)
- KRT7 (keratin 7)
- PTBP3 (polypyrimidine tract binding protein 3)
- NCOA7 (nuclear receptor coactivator 7)
- IMMP2L (inner mitochondrial membrane peptidase subunit 2)
- ITGA2 (integrin subunit alpha 2)
- CD55 (CD55 molecule (Cromer blood group))
- YWHAZ (tyrosine 3-monooxygenase/tryptophan 5-monooxygenase activation protein zeta)
- TAOK1 (TAO kinase 1)
- RPS16 (ribosomal protein S16)
- DDX60L (DExD/H-box 60 like)
- ADAM17 (ADAM metallopeptidase domain 17)
- TBC1D8 (TBC1 domain family member 8)
- USP34 (ubiquitin specific peptidase 34)
- MAML3 (mastermind like transcriptional coactivator 3)
- PHLDA1 (pleckstrin homology like domain family A member 1)
- PITPNC1 (phosphatidylinositol transfer protein cytoplasmic 1)
- TNS3 (tensin 3)
- HNRNPA2B1 (heterogeneous nuclear ribonucleoprotein A2/B1)
- LIMCH1 (LIM and calponin homology domains 1)
- ETNK1 (ethanolamine kinase 1)
- DENND4C (DENN domain containing 4C)
- MCL1 (MCL1 apoptosis regulator, BCL2 family member)
- VEZT (vezatin, adherens junctions transmembrane protein)
- UBR5 (ubiquitin protein ligase E3 component n-recognin 5)
- UBE2H (ubiquitin conjugating enzyme E2 H)
- RPS11 (ribosomal protein S11)
- TKT (transketolase)
- LPGAT1 (lysophosphatidylglycerol acyltransferase 1)
- PHLDB2 (pleckstrin homology like domain family B member 2)
- IER3 (immediate early response 3)
- MAP1B (microtubule associated protein 1B)
